# CRCGN014_HEPG2_3H:C15

Organism: Homo sapiens
Source: Harmonizome dataset Carcinogenome Chemical Perturbation Carcinogenicity Signatures
Set type: small molecule perturbation
Association: gene-small molecule perturbation associations by differential expression of gene following small molecule perturbation
Measurement: gene expression by L1000 assay

citral 40.6 um perturbation at 3 h in HEPG2 (Carcinogenome)

Increased expression (44):
- ABCC5 (ATP binding cassette subfamily C member 5)
- KCNK1 (potassium two pore domain channel subfamily K member 1)
- HMOX1 (heme oxygenase 1)
- LCN2 (lipocalin 2)
- P4HTM (prolyl 4-hydroxylase, transmembrane)
- EPHB2 (EPH receptor B2)
- E2F2 (E2F transcription factor 2)
- STK10 (serine/threonine kinase 10)
- HERC6 (HECT and RLD domain containing E3 ubiquitin protein ligase family member 6)
- PEX11A (peroxisomal biogenesis factor 11 alpha)
- TERT (telomerase reverse transcriptase)
- TXNRD1 (thioredoxin reductase 1)
- ADGRE5 (adhesion G protein-coupled receptor E5)
- GSTZ1 (glutathione S-transferase zeta 1)
- CBR3 (carbonyl reductase 3)
- CHN1 (chimerin 1)
- LPAR2 (lysophosphatidic acid receptor 2)
- NOSIP (nitric oxide synthase interacting protein)
- ABHD4 (abhydrolase domain containing 4, N-acyl phospholipase B)
- UBR7 (ubiquitin protein ligase E3 component n-recognin 7)
- RRS1 (regulator of ribosome synthesis 1)
- CCL2 (C-C motif chemokine ligand 2)
- GPER1 (G protein-coupled estrogen receptor 1)
- PHKA1 (phosphorylase kinase regulatory subunit alpha 1)
- TIMM17B (translocase of inner mitochondrial membrane 17B)
- DFFA (DNA fragmentation factor subunit alpha)
- TBXA2R (thromboxane A2 receptor)
- CEP57 (centrosomal protein 57)
- GCLM (glutamate-cysteine ligase modifier subunit)
- TRMT1L (tRNA methyltransferase 1L)
- REG1B (regenerating family member 1 beta)
- CEBPD (CCAAT enhancer binding protein delta)
- TNFRSF10D (TNF receptor superfamily member 10d)
- CEMIP2 (cell migration inducing hyaluronidase 2)
- TRIM15 (tripartite motif containing 15)
- MCUR1 (mitochondrial calcium uniporter regulator 1)
- CISD1 (CDGSH iron sulfur domain 1)
- CASP10 (caspase 10)
- CHEK2 (checkpoint kinase 2)
- UGDH (UDP-glucose 6-dehydrogenase)
- ULBP2 (UL16 binding protein 2)
- RBKS (ribokinase)
- COLGALT1 (collagen beta(1-O)galactosyltransferase 1)
- SERPINB1 (serpin family B member 1)

Decreased expression (22):
- ZNF586 (zinc finger protein 586)
- GNAS (GNAS complex locus)
- PCNA (proliferating cell nuclear antigen)
- DHRS7 (dehydrogenase/reductase 7)
- IARS2 (isoleucyl-tRNA synthetase 2, mitochondrial)
- OXA1L (OXA1L mitochondrial inner membrane insertase)
- LDHD (lactate dehydrogenase D)
- PECR (peroxisomal trans-2-enoyl-CoA reductase)
- DNAJA3 (DnaJ heat shock protein family (Hsp40) member A3)
- CCNB2 (cyclin B2)
- HMGCS1 (3-hydroxy-3-methylglutaryl-CoA synthase 1)
- HAT1 (histone acetyltransferase 1)
- SNX11 (sorting nexin 11)
- NVL (nuclear VCP like)
- PLEKHJ1 (pleckstrin homology domain containing J1)
- NRIP1 (nuclear receptor interacting protein 1)
- DNAJC15 (DnaJ heat shock protein family (Hsp40) member C15)
- PMM2 (phosphomannomutase 2)
- GDPD5 (glycerophosphodiester phosphodiesterase domain containing 5)
- PYGL (glycogen phosphorylase L)
- ZNF134 (zinc finger protein 134)
- SLC35F2 (solute carrier family 35 member F2)
